Set: CPC014 MCF7 6H-BRD-K50140147-10.0
Species: Homo sapiens
Database: Enrichr library LINCS L1000 Chem Pert
Set type: genes differentially expressed after treatment with a drug or compound
Resource: https://clue.io/

Up-regulated or higher (134):
- DDB1 (damage specific DNA binding protein 1)
- RTCB (RNA 2',3'-cyclic phosphate and 5'-OH ligase)
- CDC45 (cell division cycle 45)
- MAB21L1 (mab-21 like 1)
- ITCH (itchy E3 ubiquitin protein ligase)
- TANC2 (tetratricopeptide repeat, ankyrin repeat and coiled-coil containing 2)
- IFT122 (intraflagellar transport 122)
- CFH (complement factor H)
- ARHGAP22 (Rho GTPase activating protein 22)
- CERS4 (ceramide synthase 4)
- ARHGAP28 (Rho GTPase activating protein 28)
- CORIN (corin, serine peptidase)
- LDLRAP1 (low density lipoprotein receptor adaptor protein 1)
- CYTH1 (cytohesin 1)
- DHX9 (DExH-box helicase 9)
- ARHGEF3 (Rho guanine nucleotide exchange factor 3)
- ENDOU (endonuclease, poly(U) specific)
- AP2S1 (adaptor related protein complex 2 subunit sigma 1)
- IPO7 (importin 7)
- DYNC1LI2 (dynein cytoplasmic 1 light intermediate chain 2)
- CEP68 (centrosomal protein 68)
- TRIM13 (tripartite motif containing 13)
- PLPBP (pyridoxal phosphate binding protein)
- PRPF18 (pre-mRNA processing factor 18)
- KAT2B (lysine acetyltransferase 2B)
- BRD2 (bromodomain containing 2)
- GPC4 (glypican 4)
- QPCTL (glutaminyl-peptide cyclotransferase like)
- FAM234B (family with sequence similarity 234 member B)
- KIAA0894
- PYY (peptide YY)
- HUS1 (HUS1 checkpoint clamp component)
- IQGAP1 (IQ motif containing GTPase activating protein 1)
- AASS (aminoadipate-semialdehyde synthase)
- ARMC6 (armadillo repeat containing 6)
- COLGALT2 (collagen beta(1-O)galactosyltransferase 2)
- KLHL26 (kelch like family member 26)
- CAST (calpastatin)
- AP2B1 (adaptor related protein complex 2 subunit beta 1)
- CEP76 (centrosomal protein 76)
- GUF1 (GTP binding elongation factor GUF1)
- RAD50 (RAD50 double strand break repair protein)
- CRISP1 (cysteine rich secretory protein 1)
- ATF4 (activating transcription factor 4)
- ACTL7A (actin like 7A)
- CCND2 (cyclin D2)
- PLS1 (plastin 1)
- BAP1 (BRCA1 associated deubiquitinase 1)
- IER3 (immediate early response 3)
- SIGLEC8 (sialic acid binding Ig like lectin 8)
- HDC (histidine decarboxylase)
- EI24 (EI24 autophagy associated transmembrane protein)
- SDHAF3 (succinate dehydrogenase complex assembly factor 3)
- PTPRC (protein tyrosine phosphatase receptor type C)
- DUSP3 (dual specificity phosphatase 3)
- IGF2R (insulin like growth factor 2 receptor)
- ATXN2L (ataxin 2 like)
- SPICE1 (spindle and centriole associated protein 1)
- PRKAG2 (protein kinase AMP-activated non-catalytic subunit gamma 2)
- PTMA (prothymosin alpha)
- C5 (complement C5)
- LTBR (lymphotoxin beta receptor)
- BCL7C (BAF chromatin remodeling complex subunit BCL7C)
- DCAF11 (DDB1 and CUL4 associated factor 11)
- PDE4DIP (phosphodiesterase 4D interacting protein)
- PKIG (cAMP-dependent protein kinase inhibitor gamma)
- DYRK2 (dual specificity tyrosine phosphorylation regulated kinase 2)
- PNP (purine nucleoside phosphorylase)
- PATJ (PATJ crumbs cell polarity complex component)
- BCL10 (BCL10 immune signaling adaptor)
- ENSA (endosulfine alpha)
- ACSF2 (acyl-CoA synthetase family member 2)
- NPY (neuropeptide Y)
- STAC (SH3 and cysteine rich domain)
- TBC1D1 (TBC1 domain family member 1)
- THAP1 (THAP domain containing 1)
- COPS7B (COP9 signalosome subunit 7B)
- APRT (adenine phosphoribosyltransferase)
- CARMIL1 (capping protein regulator and myosin 1 linker 1)
- POU3F2 (POU class 3 homeobox 2)
- E2F3 (E2F transcription factor 3)
- BNC2 (basonuclin zinc finger protein 2)
- CLEC10A (C-type lectin domain containing 10A)
- COCH (cochlin)
- LMAN2L (lectin, mannose binding 2 like)
- MAPRE3 (microtubule associated protein RP/EB family member 3)
- ESR1 (estrogen receptor 1)
- B4GALNT1 (beta-1,4-N-acetyl-galactosaminyltransferase 1)
- NSMAF (neutral sphingomyelinase activation associated factor)
- LOC284244
- BCKDK (branched chain keto acid dehydrogenase kinase)
- SNX6 (sorting nexin 6)
- CPD (carboxypeptidase D)
- CADM4 (cell adhesion molecule 4)
- CLU (clusterin)
- DENND5B (DENN domain containing 5B)
- H2BC4 (H2B clustered histone 4)
- KCTD13 (potassium channel tetramerization domain containing 13)
- GJD2 (gap junction protein delta 2)
- ALOX5AP (arachidonate 5-lipoxygenase activating protein)
- CLDND1 (claudin domain containing 1)
- OXA1L (OXA1L mitochondrial inner membrane insertase)
- KANSL2 (KAT8 regulatory NSL complex subunit 2)
- TLCD3A (TLC domain containing 3A)
- NRG1 (neuregulin 1)
- ITGB4 (integrin subunit beta 4)
- TAF1A (TATA-box binding protein associated factor, RNA polymerase I subunit A)
- HEXB (hexosaminidase subunit beta)
- RAB21 (RAB21, member RAS oncogene family)
- TALDO1 (transaldolase 1)
- CDK13 (cyclin dependent kinase 13)
- CALD1 (caldesmon 1)
- ARID5B (AT-rich interaction domain 5B)
- PTPRJ (protein tyrosine phosphatase receptor type J)
- COPS8 (COP9 signalosome subunit 8)
- PROS1 (protein S)
- KCND3 (potassium voltage-gated channel subfamily D member 3)
- MIA2 (MIA SH3 domain ER export factor 2)
- PKLR (pyruvate kinase L/R)
- SSBP2 (single stranded DNA binding protein 2)
- DHTKD1 (dehydrogenase E1 and transketolase domain containing 1)
- EIF1AX (eukaryotic translation initiation factor 1A X-linked)
- ASPA (aspartoacylase)
- PRPH (peripherin)
- LSM14A (LSM14A mRNA processing body assembly factor)
- CDKN2D (cyclin dependent kinase inhibitor 2D)
- NPTN (neuroplastin)
- KCNJ3 (potassium inwardly rectifying channel subfamily J member 3)
- ANXA11 (annexin A11)
- GOLGA2 (golgin A2)
- VWA7 (von Willebrand factor A domain containing 7)
- PKP3 (plakophilin 3)
- ITGB1 (integrin subunit beta 1)
- DNMT3L (DNA methyltransferase 3 like)

Down-regulated or lower (96):
ARID4B, DPP6, RPN1, EMP1, RPS6KA1, IGFBP3, TXNL4B, COL4A6, ARHGEF4, CCNF, BTBD7, NGRN, EBP, ZMIZ1, DGKA, CD52, CD6, ARL1, ICAM3, CLIC3, LHX1, GRIA3, PLK1, RAC2, ADGRE3,
LRP10, ACSBG1, ZNF783, EXT2, DOCK6, OXSM, COL5A1, GOLGA7, VPS28, FTSJ1, G6PC2, HROB, ARNT2, BTN3A1, RXYLT1, GDPD5, HFE, HAMP, EIF2AK1, RFC2, LSM5, ASIC2, H3C11, EGR4, FOXO4,
CD86, ABHD2, EZR, ASAP3, ACTN2, FOXG1, CLSPN, GAPDHS, CRHR1, CD164, IL1B, DNAJA3, EXOSC4, CADM4, DNAJC1, NUP133, ZNF274, NT5DC2, KXD1, COASY, ACAA1, IL1R1, GK, EGFR, GIP,
CDH18, TIAM1, PXDC1, ALAD, ARF1, ENPP2, C22orf31, CNOT4, HOXA10, HTATSF1, AAK1, FAM8A1, TFDP1, ARMC9, DCAF7, ADM, RPIA, BACH1, CYB5B, FGF18, EXOSC2
